Organism: Homo sapiens
Source: Enrichr library RNAseq Automatic GEO Signatures Human
Set type: genes differentially expressed between conditions of a GEO RNA-seq study

Up-regulated or higher (250):
AATF, ABHD14B, ABHD15, AC000095.12, AC009133.22, ACOT1, ACOT2, ADIRF, ADSS1, AFTPH, AIMP2, ALKBH5, ANGPT1, ANP32B, AOC1, APEX1, APOA1, APOC3, ARL6IP4, ASB15, ASL, ATP23, ATP5MC2, B4GAT1, BCL2L2,
BEND5, BET1L, BEX2, BLVRB, BOLA1, C16orf95, C1orf115, C1orf210, C1QTNF7, CACNA1G, CCNI, CD320, CDADC1, CENPS-CORT, CFDP1, CH507-9B2.9, CHMP2A, CHMP4A, CHMP6, CLN6, CLTB, COL17A1, COPS6, COX8A, CPQ,
CRYBB3, CTNNBL1, CTSL, CYB5D2, CYGB, CYP3A4, CYP3A7, DBX2, DCAF11, DDX19B, DDX54, DENND1C, DGKB, DHRS1, DHRS3, DLST, DMAC2, DTNBP1, DUT, DYNLL2, ECM2, EEF1A1P6, EEF1A1P9, EEFSEC, EIF3D,
EIF4A2, EIF4B, EIF4EBP3, ERICH4, ERICH6, ETV2, F2, FAM149A, FBXW9, FCGRT, FGB, FMC1, GALK1, GALNT14, GCSHP3, GFER, GGCT, GLI3, GLUD1, GPANK1, GSN, GUSB, GYG2, GYPA, HACL2,
HNRNPUL2, HOXC10, HPCAL1, HSD17B10, HSPA1A, HSPA1B, HTRA2, IDH3B, IK, INO80B, IPO13, ITPK1, JTB, KLHDC3, KLHL22, KMT5AP1, L2HGDH, LCE1C, LCMT1, LHCGR, LMAN2L, LRPAP1, LRRC75A, LRTOMT, LSM6,
LTA4H, MACROD1, MAGEH1, MANBAL, MCAT, MCCD1, MECR, METAP1, METTL23, MGAT3, MIR1915HG, MKX, MPLKIP, MRM1, MRPL14, MRPL37, MRPS18A, MTFMT, MUC16, MUC17, NAGLU, NDUFAF8, NDUFB4P11, NDUFB8, NECTIN1,
NELL2, NEO1, NFIA, NFS1, NLE1, NOA1, NOB1, NR1H3, NR2F1, NUBPL, NUDT16L1, OCEL1, ODAD2, OMD, ORMDL3, OS9, P4HA1, PALM, PAQR7, PARG, PARVB, PDGFRL, PEMT, PHB1, PKIG,
PLPP4, PM20D1, PMCHL2, POLR1D, POLR2C, POLR2F, POP1, PQBP1, PREB, PRND, PSMB5, PSMC5, R3HCC1, RAB11FIP5, RBPMS2, RDH12, REXO1L6P, REXO4, RGPD3, RITA1, RMND1, RNASEH2C, RNF5, RP11-1021N1.1, RP11-108O10.8,
RP11-529K1.3, RPS26, RPS27, SAMM50, SDHAF1, SETD3, SFXN5, SHBG, SHMT2, SLC25A38, SLC25A47, SLC51A, SNHG32, SNRPC, SNTG1, SNW1, SNX15, SOD3, SORCS1, SRSF9, SUMF2, SWI5, TAFA5, TCF21, TIMM50,
TIMM9, TIMMDC1, TMEM220, TNN, TOMM7, TPI1, TRAPPC4, TRIM65, TSFM, TSPAN33, TSPAN9, TSTD1, TTR, TXNL4A, UBE2Q1, UBXN1, UCK1, UQCRC1, USP17L11, USP17L22, USP17L6P, VN1R2, ZNF575, ZNF622, ZSWIM7

Down-regulated or lower (250):
POLE2, SMG1, STAG3L3, KDM4C, GINS2, ARL11, YEATS2, FAM153B, ATXN3, ZNF655, XXBAC-B562F10.11, KRT8P39, PLEKHH1, MUC21, RPS19P3, AC112229.1, WDR17, ZBED4, LINC02210, CIT, DELEC1, CARD14, CCDC83, ZNF621, LIMD1,
ZNF841, HLA-V, INPP4A, MTCO1P28, E2F2, HOXA1, TBC1D8, SCGB2B2, WSB1, MYOF, CHD6, NOPCHAP1, SPN, CTD-2311M21.2, RP11-484L7.1, TSSK4, TRIM52, RP11-691N7.6, APOBEC2, GPR37L1, TMEM78, PGS1, MICE, FOXL2NB, XXBAC-BPG246D15.9,
SHC4, LMBR1L, SLFN12, ZC3HAV1L, RP11-453N18.1, SPDYE6, AL136097.1, SLC35E2A, TET3, FMNL2, SEC14L1P1, DNM1P51, ZNF169, TNFRSF9, KLRD1, CYP2D8P, DUSP8P5, SPATA13, HNRNPLP2, HMGA2, SLC71A3P, RCOR1, DYNLT5, KIAA1328, PLCG1,
BMS1P4, POTEH, SLFN12L, FBXL2, ATP13A4, DOCK4, ADCY4, CREBZF, ASXL1, SH3GL1P1, RP11-726G1.1, AP000866.1, LASP1NB, FRMD4A, ACTG1P9, RP11-17M15.2, SIDT1, MATCAP1, PARP12, SPDYE16, RP11-301M17.1, RALGPS1, STRA8, ZNF700, NXPE3,
BCRP3, VDAC1P8, SUGP2, MLKL, LMLN, RP11-124L9.1, CFAP54, RP11-2I17.1, TRAF5, TIGD1, PIGG, KCNK7, ZDHHC13, PARP8, CTB-75G16.1, TPTE2P6, LMNTD1, RP3-461F17.3, PATE2, SPDYE5, TRIO, CSGALNACT1, SEMA4C, SMURF1, AGO4,
RP11-153M7.3, NBEAL2, LINC02898, TTBK2, KCNC4, TCP11L2, CPEB2, STAG3, TCP10L, RAPSN, TMTC2, FAM227A, GP6, PSD4, CACNA1A, RP11-274B21.1, KDM3A, ADAT2, INSL6, POLR2J3, AC156455.2, PPP4R1L, PHF11, LRRK1, ZNF891,
NLRP2, ARL10, PEAK1, MSTO2P, ANKRD36BP2, RP4-631H13.6, RSRP1, INPP5B, LPIN3, RBM33, PRDM2, PCGF3, C4orf17, ZNF121, RP11-347C12.1, DDX52, TAL1, DENND3, RAB11FIP1P1, MAPK8IP3, TMEM154, DPY19L3, METTL25B, SLC35E2B, ARHGEF7,
LYPD5, CCDC57, STIL, CLK2, LCN15, ANKLE1, INTS4P1, PLK1, IL15, CCDC144NL, INTS3, CA5A, RP11-632K20.7, RP11-536C10.3, MDM4, RASAL2, TANC1, IGSF3, ZNF587, CPAMD8, PRKCH, FBXO33, POLR2J2, ABCC5, RAD54L2,
NFAT5, RP11-483G21.3, ACVR2B, CCNB3P1, FAM86B3P, RP4-816N1.8, KMT2D, RP11-294O2.1, CCDC9B, SLC1A6, GOLGA2P11, KLRK1, PHYKPL, TM4SF20, AC006014.8, ATP8B1, DGKE, RP11-677M14.6, ARGFXP2, GOLGA6L22, ALPK3, RP3-465N24.5, FCRL6, AL023806.1, LRRC37B,
WASH5P, CD160, E2F3P2, TSPAN32, LINC00674, ZKSCAN3, KCNV1, HYDIN, CTD-2666L21.2, RP11-468E2.4, ST6GAL1, SPATA6L, ANKRD45, DPY19L2P5, APOC2, NNAT, CD47, NSD2, PGM5P2, DDX17, SPINK9, CCDC50, FNBP1P1, MS4A2, KLHL35

Gene set: Kidney 36 Nephrectomy Sorafenib GSE93069 1
Study: GSE93069
